# AA-17-RC87_0.01uM

Organism: Homo sapiens
Source: Harmonizome dataset NIBR DRUG-seq U2OS MoA Box Gene Expression Profiles
Set type: drug perturbation
Association: gene-drug perturbation associations by differential expression of gene following drug perturbation
Measurement: gene expression by RNA-seq

Dose=0.01uM, n-[2-(n,n-Dimethylamino)methyl-6-tetralinyl]-(4'-methoxybiphenyl-4-yl)carboxamide, MCHR1 antagonist targeting MCHR1 (Novartis, 9844702)

Increased expression (30):
RPS16, RPL18A, MRPL52, MYL2, RPL37A, RPL37, RPS19, GNG5, ZNF90, ROMO1, RPS28, MYL6, KRT81, FAU, APRT, RPS18, COX8A, C19orf33, RPL28, VIM, PPIC, ELOB, RPL36A-HNRNPH2, SLC16A9, UBE2C,
TRIM28, NDUFA11, NME1-NME2, HMGA1, EIF5AL1

Decreased expression (7):
- BHLHE40 (basic helix-loop-helix family member e40)
- SLTM (SAFB like transcription modulator)
- GHITM (growth hormone inducible transmembrane protein)
- PNMA1 (PNMA family member 1)
- SFSWAP (splicing factor SWAP)
- TIMM22 (translocase of inner mitochondrial membrane 22)
- ACTG1 (actin gamma 1)

Link: https://pubchem.ncbi.nlm.nih.gov/compound/9844702
